Gene set: PEBP1 siRNA 48 hrs GSE53668 mcf7:286
Species: Homo sapiens
Database: Enrichr library MCF7 Perturbations from GEO
Study: GSE53668
Set type: genes differentially expressed in MCF7 cells after a perturbation
Resource: http://www.ncbi.nlm.nih.gov/geo/

Up-regulated or higher (168):
TRIP13, MT-ND3, ATP6V0E1, RPL23A, RPL26, RNASEH2A, H2BC5, UBC, CETN3, CMC1, CDH1, GINS1, TRMT112, RPL41, HSBP1, PTTG1, RPL38, LAPTM4A, HSPD1, ACTG1, LXN, HUWE1, UGDH, MT1HL1, RRM2,
TRMT5, GGCT, RPL34, H3-3B, RPL32, CHSY1, RPS20, UBE2C, CMC2, AMIGO2, RPL21, LGALS3, SRP9, NPTN, RPL39, H2BC12L, RPS3A, ADI1, RPL24, GPD1L, MRFAP1, ANLN, RPL9, SURF1, HMGB2,
RPS27A, RPS23, HSPA5, WDR82, DYNLL1, MT-ATP6, NHERF1, ARL6IP1, TFF1, RUMY4, SLC25A5, CBX1, LMNB1, CD63, HNRNPA3, H2BC12, COX6C, SYBU, SGK3, H2AZ1, ACTB, PSMA6, MTHFD1, TMA7, HNRNPA1P10,
TPD52L1, ITM2B, BEX3, MRPS21, RPA3, EEF1A1P9, HMGN1, RPL7A, TMEM64, RPS14, MRPL36, KIF20A, HINT1, COX6A1, NFKBIA, PCBP1, USP32P2, SLC16A6, MYL6, DCAF6, ARPC3, AGR3, GAPDH, MT-ND4, RPS5,
TBC1D9, UBE2T, AGR2, TSPAN13, DBI, SLC6A14, EIF4A1, LAMTOR1, CERS2, RPS29, H3P6, RPS11, ATP5F1E, RPL18, ISOC1, TMEM14A, MORF4L1, PPCS, PAPSS2, RPS25, PSMA4, YWHAG, TMSB4X, SLC39A6, TUBA1B,
SLC19A2, RPS15, CCNB1, LOC100505497, PKIB, STRA13, CALM2, RPL36A, HDAC1, TUBA1C, COX7A2, CA2, RPS15A, RHPN2, RPL30, EEF1A1, LPCAT1, NUCKS1, RPS18, UBB, RPL37A, SNRPG, SUMO2, H4C3, HMGN2,
TPBG, RPL12, TUBB, HSPE1, AURKA, TPT1, SMIM14, PTGES3, CKS2, SERPINA3, RPS16, RAD23B, CKS1B, SNRPE, MT-CO1, GABARAPL2, MT-CO2, KRT18

Down-regulated or lower (432):
ABCE1 ABITRAM ACTR2 ACTR3 ADRM1 AHCY AHSA1 AKR1C1 AMZ2 AP2M1 AP2S1 AP3S1 ARF4 ARL8B ARPC1A ARPC1B ARPC2 ARPP19 ASNSD1 ATP5F1B ATP5MG ATP5PB ATP6AP1 ATP6V0D1 ATP6V1G1
BAZ1A BCAS2 BCAS3 BLCAP BLOC1S2 BMI1 BOD1 BRK1 BZW1 BZW2 C1QBP CAP1 CAPNS1 CAPZA2 CAPZB CAV1 CBX3 CCDC47 CCNC CCND1 CCT2 CCT7 CD81 CDC123 CDC37
CDIPT CDK7 CDKN1A CEBPB CEBPZ CETN2 CFL1 CHCHD2 CHMP2B CHURC1 CIAO2A CLDN7 CNIH1 COMMD8 COPB1 COX6B1 COX8A COXFA4 CPNE3 CSDE1 CSE1L CSK CSNK2B CSRP1 CTBP2
CTSD CXXC5 CYC1 CYP1B1 DBF4 DCTPP1 DDB1 DDIT4 DDX21 DDX27 DDX46 DEK DGUOK DHX36 DHX40 DLD DNAJA1 DNAJB11 DNAJC2 DPM1 DSTN DUSP4 DYNLT1 DYNLT3 EAPP
EBPL ECHS1 EDF1 EEF1A2 EEF1B2 EEF1D EEF1G EI24 EID1 EIF2S1 EIF2S2 EIF3B EIF3CL EIF3E EIF3G EIF3H EIF3I EIF3K EIF3M EIF4A3 EIF4H EIF5 EIF5A EMC4 EMC6
EPB41L4A-AS1 EPCAM EPRS1 ERH ERRFI1 ETF1 ETFA FBL FIBP FLNA FTL FUBP3 FUCA2 FYTTD1 GABARAP GADD45A GARS1 GAS5 GDF15 GET1 GHITM GLO1 GNAI3 GNB2 GNG10
GPI GRB2 HACD2 HDGF HIF1A HMGB1 HMGN3 HSD17B10 HSP90AA1 HSP90AB1 HSP90B1 HSPA1A HSPA1B HSPB1 HSPH1 IARS1 ID1 ID2 ID3 IDI1 IER3 IFRD1 ISCU ISG15 ITGAV
JTB KRT19 KRT8 KTN1 LAMP1 LAPTM4B LOC728825 LUZP6 LYPLA1 MAGED1 MALAT1 MAP1LC3B MAPK6 MATR3 MDH2 ME1 MED13 METTL2A METTL5 MICU2 MIF MIR1244-3 MOB4 MORF4 MRPL37
MRPL49 MRPS24 MT-ND2 MTCH1 MYC MYL12A MYO1B NAA50 NACA4P NAP1L1 NARS1 NAXE NBPF11 NBPF14 NBPF15 NBPF9 NDUFA1 NDUFB4 NDUFB9 NDUFC2 NDUFS3 NELFCD NET1 NHP2 NMD3
NME1-NME2 NOL11 NOP58 NPEPPS NRAS NRIP1 NSA2 NUCLEOLIN NUTF2 OAZ1 ODC1 OLA1 OST4 PALLD PAPOLA PCNP PDCD10 PEBP1 PEDS1 PFN1 PFN2 PHB2 PIGY PMEPA1 POLE3
POLR2B PPA1 PPP1CA PPP4C PRDX1 PRDX2 PRDX5 PRELID1 PRELID3B PRKCI PRMT6 PRPF40A PRPF6 PSAP PSMA1 PSMB1 PSMB3 PSMC1 PSMC4 PSMC5 PSMC6 PSMD12 PSMD2 PTMAP5 PTP4A2
PTRH2 PTTG1IP PUF60 RAB1B RAB5A RAP1B RASEF RBBP8 RBM25 RHOC RND3 RNF11 RNF139 RNPS1 RPF2 RPL11 RPL14 RPL18AP3 RPL19 RPL22 RPL22L1 RPL27 RPL28 RPL29 RPL35
RPL36 RPL6 RPN1 RPN2 RPP21 RPP40 RPS14P3 RPS27L RPS6 RPS6KB1 RPS8 RRS1 RSL24D1 RTRAF S100A10 S100A11 S100P SAC3D1 SAT1 SCOC SCP2 SDC4 SEC11A SEC13 SEC61B
SEC62 SELENOW SEM1 SERINC5 SETP4 SF3B1 SF3B5 SLC1A5 SLC25A24 SLC25A39 SLC25A6 SLC35A1 SLC38A1 SLC7A5 SMC4 SMIM15 SNHG32 SNHG6 SNRPB SNRPB2 SNRPC SNX3 SOD1 SPG21 SPINT2
SRP14 SRP19 SRP54 SRSF7 SRSF9 SSB SSR2 SSR4 STARD7 STAU1 STIP1 STRAP SUCO SYAP1 SYNGR2 SYPL1 SYTL2 TAGLN2 TALDO1 TATDN1 TAX1BP1 TBK1 TCEAL3 TCEAL4 TCERG1
TIGAR TIMCC TIMP1 TIMP3 TKT TMBIM4 TMBIM6 TMED9 TMEM123 TMEM126A TMEM126B TMEM147 TMEM14B TMEM14C TMEM203 TMEM208 TMEM258 TMSB10 TMX1 TNPO1 TOP1 TOP2B TPD52L2 TRIAP1 TSEN34
TTC3 TUBA1A TUBB3 TUBG1 TUFT1 UBA2 UBE2E1 UBE2E3 UBE2Q2 UBXN4 UGCG UQCR10 UQCRB UQCRH UQCRQ USP1 UTP3 VAMP7 VDAC3 WDR45B XPOT YBX1 YBX3 YIF1A YWHAB
YWHAZ ZC3H15 ZCRB1 ZFAND1 ZFAND2A ZFAS1 ZNF217
